# MRPL12

Organism: Homo sapiens
Source: CM4AI KOLF21J CRISPRi Gene Perturbation Atlas, Harmonizome

Up-regulated genes (281):
TEX38, CHAT, SLC6A20, LEF1, SCP2, DAPL1, RASSF6, RPL18A, H3-7, YIPF7, OR56A3, UBA7, ACTL8, FAM3D, EEF1A1, PAGE4, MUC13, WFDC9, ZNF556, LRRC25, CHRNG, CAPN3, TOMM20L, DDX39B, BDP1,
RERGL, GCOM1, HK3, CYP3A4, ATF4, CES1, MMP13, PLPP4, DDA1, RNASE6, HBA1, SOSTDC1, KDM6A, BCL2L15, SPEGNB, NTRK2, IGSF23, CC2D2B, EGR2, POSTN, GDPD3, MYCT1, ATOH7, SLC7A9, OSR1,
CHRD, CD226, EHHADH, XKR3, FAT2, TBC1D3L, ASB4, DEFB108B, REC114, PATE3, SAG, QRFPR, PCDH12, OR8D4, HLA-DQA1, MAFB, WFDC6, LY6G5C, KIAA1143, GALNT15, CRYZL2P-SEC16B, GGN, TMEM171, STRN4, HLA-A,
TSPAN32, PSAP, ACTL10, ART1, NHERF4, DDX4, RIIAD1, KLHDC9, RPL31, VN1R1, CRYBB3, BICRA, SERPINI2, HOGA1, GOLGA3, RPL41, DEPP1, GCAT, OR13A1, UNC93A, SEPTIN12, CWC27, WDR5, ISM2, CTRL,
CAPN14, C3, DPRX, OR51I2, GH2, GABARAP, IL1R1, ADGRV1, QRFP, HCRTR1, IGF2, PPM1A, RHCE, TPM4, RPS28, GFPT1, CHRNB4, LRRC46, CLRN1, MT3, CAPZA2, BAAT, NAP1L1, EPHA5, FMO3,
KCNH1, NBPF15, UPK1B, CRHR1, TAPBPL, ABCC9, FMOD, KLK3, KCNG2, ATP5F1D, TAS2R5, LCP2, RPLP0, RPL12, GPRC5A, RPL21, FITM2, PFKFB1, OR7D2, ISL1, THBD, ACSM1, CCDC116, AMDHD1, MEX3C,
PPP2CB, FSTL1, ADAT3, ZNF230, ARFGAP1, KCNK7, REELD1, ADAM9, STAR, FETUB, RHCG, HTR3E, DPYSL4, RAB12, GABRA4, RPL37A, CYP2C8, BFAR, GNG5, LDLRAD1, IL37, SLC36A2, AKAP14, SUN3, CIITA,
LRRC31, TMEM64, PI16, GRM2, CMTM5, NDUFAF5, DNAAF1, KIF12, PPP1R3G, PNMA8C, RSPO3, TMT1B, CLEC20A, VWA3B, ZNF248, ALOX15, ENTREP1, RPS10, CIST1, LDLRAD2, EIF4ENIF1, POLR1E, NBPF10, RTP4, CATIP,
SPHK1, SLC1A2, GLIPR1, IRX4, CYP2A13, FMO1, THOP1, ERAS, IL17B, POMGNT1, RPS8, CRYGS, KCNJ16, SPINK14, C2orf78, CCSER2, ARAP3, WNT8B, SIGLEC1, SPTBN5, OR6F1, SHMT2, SLC75A1, AGT, CCDC83,
GSTT4, OR10G3, NSG2, DHRS12, LTV1, SIX1, IL9R, SLC25A5, LYPD1, BLNK, NUTM2G, MARCHF6, CHD5, LPA, SAT1, SPEF2, IFNE, PDILT, MYPN, RPS18, BMS1, TBPL2, ERAP2, STON2, GPBP1,
ZNF599, PRKAB1, ARSA, TMIGD2, LRRC71, DARS2, FAIM2, PPP1R21, HRAS, OR5B2, OR10A6, SEMA4A, PRRT4, CTAGE9, ZNF257, EEF2KMT, AQP4, CATSPER1, MYEOV, TTLL2, TDRD9, TFPI, GLYAT, CSNK2A3, PTCHD3,
RPS20, HRH1, UMOD, AKR7A3, NLRP8, TENT5D
